Organism: Homo sapiens
Source: Harmonizome dataset LINCS L1000 CMAP Signatures of Differentially Expressed Genes for Small Molecules
Set type: small molecule perturbation
Association: gene-small molecule associations by differential expression of gene following small molecule perturbation
Measurement: gene expression by L1000 assay

Increased expression (36):
- MT1F (metallothionein 1F)
- TNFSF10 (TNF superfamily member 10)
- MT1G (metallothionein 1G)
- S100A7 (S100 calcium binding protein A7)
- SELENOP (selenoprotein P)
- TFPI (tissue factor pathway inhibitor)
- KDM3A (lysine demethylase 3A)
- VAV3 (vav guanine nucleotide exchange factor 3)
- DEPP1 (DEPP autophagy regulator 1)
- HEBP1 (heme binding protein 1)
- FOXF2 (forkhead box F2)
- TBXA2R (thromboxane A2 receptor)
- GRB10 (growth factor receptor bound protein 10)
- AKR1C3 (aldo-keto reductase family 1 member C3)
- RASGRP3 (RAS guanyl releasing protein 3)
- MT1E (metallothionein 1E)
- HES1 (hes family bHLH transcription factor 1)
- SSBP2 (single stranded DNA binding protein 2)
- IGHM (immunoglobulin heavy constant mu)
- LOX (lysyl oxidase)
- MT1X (metallothionein 1X)
- PGAM1 (phosphoglycerate mutase 1)
- TIMP3 (TIMP metallopeptidase inhibitor 3)
- NQO1 (NAD(P)H quinone dehydrogenase 1)
- CDKN2C (cyclin dependent kinase inhibitor 2C)
- TCF4 (transcription factor 4)
- ALOX5 (arachidonate 5-lipoxygenase)
- MT1H (metallothionein 1H)
- WASF1 (WASP family member 1)
- GUSBP3 (GUSB pseudogene 3)
- PAN2 (poly(A) specific ribonuclease subunit PAN2)
- ADRB2 (adrenoceptor beta 2)
- AP3S1 (adaptor related protein complex 3 subunit sigma 1)
- CCNG2 (cyclin G2)
- PERP (p53 apoptosis effector related to PMP22)
- 1060P11.3

Decreased expression (43):
AGL, ALDH1A1, ALDH1A2, ANXA2, ARG1, ATP1B1, CA12, CD163, CDH11, COL21A1, CREB1, CXCL1, CXCL8, EEF1A2, EIF4B, FGFR3, GALC, GATA3, GEM, GNAS, HSPA1A, KCTD5, KLF4, KLK11, LYN,
MAP7, MSLN, NFKBIA, PCSK1, PGC, QPCT, RAMP1, RGS4, S100A12, S100P, SCG2, SNAP25, SPP1, SRSF6, STAT3, TFF1, TSPAN8, TSPYL5

Set: BRD-K68065987_MK-2206_HS578T_3_h_0.04_um
